3d DNZ
Rattus norvegicus, Enrichr library TG GATES 2020

Set type: genes differentially expressed in rat or human cells and tissues after a compound
Resource: https://toxico.nibiohn.go.jp/english/

Genes (168):
Abcc3, Abcc8, Acacb, Acsm2, Adora1, Aebp1, Aig1, Akr1c1, Akr1c3, Akr7a3, Alas2, Aldh1a1, Aldh1a7, Aox1, Apoa4, Aqp7, Arrdc3, Ca3, Ccnb1, Ccnd1, Ccnl2, Cd37, Cdc25b, Cdk12, Cela1,
Chka, Cib2, Comp, Cpt1a, Crip1, Cryl1, Ctps2, Cxcl1, Cxcl13, Cxcl16, Cyp3a18, Cyp3a23-3a1, Cyp4a8, Dab1, Dact1, Ddit4, Depdc1, Dlgap5, Echdc1, Edc3, Egr1, Eml1, Eml4, Ephx1, Evc,
Fabp2, Fgfr2, Flcn, Gas5, Gck, Gpt, Gria3, Gsta3, H1f0, Haus4, Hbb-b1, Herpud1, Hes1, Hfe, Hsd17b6, Hsph1, Hyls1, Ier3, Ip6k2, Itga6, Klf3, Lama3, Lin7a, Lmnb1, LOC100911506,
LOC102549726, LOC102554026, LOC102554796, LOC102555400, Lox, Lrtm2, Lurap1l, Map7, Mcm6, Me1, Mknk2, Mme, Msln, Mt2, Mybl1, Nat8, Nceh1, Nr0b2, Nrep, Nt5e, Orm1, Patz1, Pbk, Pcdh18, Pclaf,
Pde4b, Pdzph1, Pim3, Pltp, Plvap, Ppp1r3b, Prim1, Prnp, Proser2, Pspc1, Pter, Ptprs, Rasgef1b, Rbp1, Rbp7, Ripk1, Rmdn2, Rnf113a2, Rnls, RT1-Da, S100g, Sack1d, Sall1, Sat2, Sbspon,
Sds, Sez6, Ska1, Slc13a4, Slc16a6, Slc34a2, Slc35c2, Slc35d2, Slc39a4, Ca1, Slco1a4, Smpdl3b, Sox4, Spc24, Srsf1, St8sia1, Stambpl1, Sult2a6, Synm, Synpo, Tango2, Tbc1d9, Tcf19, Tle1, Tmem252,
Top2a, Traf6, Trib1, Trim36, Tsku, Tspo, Ttk, Tuba4a, Tusc3, Ube2h, Ugt2a1, Ugt2b1, Ugt2b34l1, Usp2, Zbtb1, Zdhhc2, Zfp354a, Zmynd8
